CPC014 A375 6H-stock1n-27488-10.0
Homo sapiens, Enrichr library LINCS L1000 Chem Pert

Set type: genes differentially expressed after treatment with a drug or compound
Resource: https://clue.io/

Up-regulated or higher (47):
- ADCK2 (aarF domain containing kinase 2)
- ADCYAP1 (adenylate cyclase activating polypeptide 1)
- AFF1 (ALF transcription elongation factor 1)
- ALDH3A2 (aldehyde dehydrogenase 3 family member A2)
- ARHGAP33 (Rho GTPase activating protein 33)
- ARID5B (AT-rich interaction domain 5B)
- ARL6IP1 (ARL6 interacting reticulophagy regulator 1)
- ATAD2 (ATPase family AAA domain containing 2)
- BAHCC1 (BAH domain and coiled-coil containing 1)
- BMP15 (bone morphogenetic protein 15)
- CCND2 (cyclin D2)
- CD40 (CD40 molecule)
- CEP104 (centrosomal protein 104)
- CFH (complement factor H)
- CLDN7 (claudin 7)
- CMAS (cytidine monophosphate N-acetylneuraminic acid synthetase)
- DCAF11 (DDB1 and CUL4 associated factor 11)
- DR1 (down-regulator of transcription 1)
- EPS15 (epidermal growth factor receptor pathway substrate 15)
- ERG (ETS transcription factor ERG)
- FAIM (Fas apoptotic inhibitory molecule)
- FOXC2 (forkhead box C2)
- GTF2H3 (general transcription factor IIH subunit 3)
- HFE (homeostatic iron regulator)
- HOMER2 (homer scaffold protein 2)
- IGFBP1 (insulin like growth factor binding protein 1)
- IGFBP2 (insulin like growth factor binding protein 2)
- ITIH4 (inter-alpha-trypsin inhibitor heavy chain 4)
- ITM2B (integral membrane protein 2B)
- KIF18B (kinesin family member 18B)
- KIFC3 (kinesin family member C3)
- LAP3 (leucine aminopeptidase 3)
- MAPRE3 (microtubule associated protein RP/EB family member 3)
- NPM1 (nucleophosmin 1)
- NR3C1 (nuclear receptor subfamily 3 group C member 1)
- NRG1 (neuregulin 1)
- PHKB (phosphorylase kinase regulatory subunit beta)
- PTK2B (protein tyrosine kinase 2 beta)
- RAB27A (RAB27A, member RAS oncogene family)
- SUB1 (SUB1 regulator of transcription)
- TAF1A (TATA-box binding protein associated factor, RNA polymerase I subunit A)
- TBC1D1 (TBC1 domain family member 1)
- TLCD3A (TLC domain containing 3A)
- TMPRSS3 (transmembrane serine protease 3)
- TOX4 (TOX high mobility group box family member 4)
- UTP14A (UTP14A small subunit processome component)
- ZNF148 (zinc finger protein 148)

Down-regulated or lower (42):
MMP2, TSPAN3, HBB, ZNHIT2, CALM1, ABCA6, GRK3, TIMM17B, CHEK1, OPLAH, ZNF783, ATN1, TLE1, DPP6, LAMP5, POP4, CYP1A1, LSR, GATA3, ABHD17A, CTSD, CD86, HOXD10, ARHGAP33, CASP6,
RNMT, ADAMTS2, IKBKB, SMC4, MAP4K4, ARHGAP25, CPS1-IT1, C2, DHRS2, EIF2B3, ADCY9, EHMT1, CCL5, CMKLR1, CMPK1, DST, CPNE3
